# CPC006 A375 6H-rapamycin-11.1

Organism: Homo sapiens
Source: Enrichr library LINCS L1000 Chem Pert
Set type: genes differentially expressed after treatment with a drug or compound
Resource: https://clue.io/

Up-regulated or higher (4):
- AMZ2 (archaelysin family metallopeptidase 2)
- AMT (aminomethyltransferase)
- CCDC144A (coiled-coil domain containing 144A)
- TPI1 (triosephosphate isomerase 1)

Down-regulated or lower (2):
- FXYD5 (FXYD domain containing ion transport regulator 5)
- ZNF586 (zinc finger protein 586)
